# ABCF2

Organism: Homo sapiens
Source: CM4AI KOLF21J CRISPRi Gene Perturbation Atlas, Harmonizome

Up-regulated genes (218):
LANCL3, CPEB3, TM4SF20, TH, PLAA, BUB1B, SLC22A10, MFAP5, SLC5A9, KCNS3, ATP6V0D2, COL24A1, OR2L2, ENPP3, FLRT3, RPE65, DRD5, SLC6A20, B3GNT3, BCL2A1, TAS1R1, AKR7A3, TACSTD2, SMIM43, A3GALT2,
LOXL4, C10orf67, CSNK2A2IP, H3-5, OSTN, TSPAN8, TAF1L, WFDC9, SPACA5, SHISAL1, ATOH1, SLC38A8, TCEAL4, FAM177B, DUSP9, DNAH1, HSPB6, CCN5, RHAG, TG, BTBD1, CHRNA1, MEIG1, PIH1D2, SLC26A4,
KCNK4, PRSS37, PROX2, ALDH3A1, LNX1, RIN3, CADM3, CDCP2, TMCO2, PDPK1, NOTO, H1-6, CRYGN, OR52N4, KLHDC10, ZNF556, IGLL1, OR10A2, NFILZ, UPF1, PIWIL3, MSX2, SUZ12, TRIM55, NCAN,
CACNA1A, IER5L, KLF1, SMIM22, GPR149, WASHC2C, RHOJ, ZAR1, DENND5B, TESC, PCDHGB4, RBP4, CSF1R, NRN1, SST, GNG4, TAPBPL, MAN2B1, LRRD1, SLC38A3, GJA5, LYPLA1, WNT10B, ISM2, SLC22A7,
SPMIP9, CTXND1, PCDHGA7, METTL3, POLD3, IL9R, NR0B1, MAP3K12, LILRB3, TBATA, IQSEC1, POLE4, PCDHGB2, GSTM3, NXPE2, LYPD5, NR2F2, NLRP4, TMEM132C, TBX20, WDR64, SPINT4, H2BC26, TCL1B, SUPT20HL1,
RTN4RL1, ICA1L, HSPA1L, FKBP1C, ANKRD53, DRC5, CLEC4C, POU3F3, P2RY6, C1orf141, ATXN3, UBA7, SHCBP1L, KCNH3, MED9, SLC9A2, CTF1, PPIC, ADRB3, LMX1A, C1QTNF9B, ABCB1, CCNB3, KCNA1, RASSF6,
APOA1, ARL13A, SPATA31H1, EDAR, LHX6, SYTL3, DDTL, PRKAG3, RBM28, NACA2, PLB1, IRF2BP2, FCER1A, NKX1-2, PRICKLE4, MYT1L, FCER1G, SNX20, RICTOR, TEKT5, MEIOSIN, TUBB2B, SSTR5, GJA9, CLCN5,
UGT1A8, FOXP2, NUP98, NLRP14, PMP2, LDHC, KCNK16, ZNF831, TMEM171, OR56A4, C11orf91, ZNF827, KDM4A, MAG, BSND, PHOSPHO1, MICA, GUCY1A1, SYT15, TMEM212, PLPP4, EXTL1, DEPP1, ANGPTL6, C17orf113,
PEX11B, PCDHGC4, SOST, OAS2, GPR26, PRKAB2, CFAP77, ITGB7, CYP2W1, WAPL, PSMA8, PLEKHA7, BNC1, NPSR1, TAS2R46, NOL4L, ASB12, NKX2-6
